Identified Alterations Chinese Nasopharyngeal GSE68799 1
Homo sapiens, Enrichr library RNAseq Automatic GEO Signatures Human

Study: GSE68799
Set type: genes differentially expressed between conditions of a GEO RNA-seq study

Up-regulated or higher (250):
RP11-134E15.2 SCN4A TUBA4A AL078584.1 CUTC PDCD1 CETP IFNLR1 GLYATL1B KIAA0040 HCG27 HENMT1 GUCY2C TBC1D26 PTGES3P2 RP11-705C15.2 AGMAT CLDN11 GRB2 CNPY3 TLR9 ELL2P1 GDF7 CDCA7L SLC9A5
ACAA2 CXCR5 AIM2 NPM1P25 RP11-296A16.1 RUMY2 IL10 ILDR2 TMEM131L RASSF3 CYB561A3 TRIM61 FCRLB GTSF1L TNFRSF13B SP140 FCRL3 STX7 SLC43A1 DTNBP1 MIOS BNIP3P41 ARHGAP17 PFKFB2 SNX29P1
TEC RASGRF1 ARHGAP25 SS18L2 DAXX TCF4 MTMR14 RP3-449O17.1 CCDC167 RP11-802O23.4 ANKRD13A CD52 BTK PPP1R3E CNR2 CBFA2T3 AC018755.16 ACSF3 EML6 ABCA6 TOX H2BC20P ZNF587P1 PTPN1 ANKLE1
TCL1B ZFAT ZFP82 TBC1D27P POU2F2 BLK HTR3A CCM2 POLM SHCBP1 NIBAN3 GPT2 SLC25A19 FANCA KLHL18 MDFIC ASB2 IGHV5-78 AFF3 LIMD2 ZNF804A CARD11 RPIA ELL3 DUS2
FCRLA KLF14 TMEM156 TMEM100 AICDA RP11-297B17.2 PIM1 DLEU1 ANP32B PRDM15 RP11-330H6.5 CHN2 TIMD4 RUBCNL OSGEP TOX2 OSBPL10 SEPTIN7 TSSK2 DOK3 LSM8 APOM PRPSAP2 TZMP1 CYP2U1
CCDC141 PAX5 HLA-DPB2 BTBD6P1 NFATC2IP SLC2A5 ACP3 SLC25A47P1 TEX35 MCUB FCRL2 RHEX FANCD2 CD180 EXOG MAPRE2 KBTBD8 RALGPS2 LIMD1 KLHL14 IKZF1 PHF19 PXK TMED8 PDE6G
PLCL2 PTBP1P OGG1 CENPUP2 GPHA2 MAJIN SNX29P2 CCDC18 DENND4B MTPN SRP54-AS1 DGKG FCRL1 ZNF860 CD37 TTC24 P2RX5-TAX1BP3 SH2B2 ELK2AP DUSP2 FOLR2 NFATC1 HAMP LY86 RP3-354N19.3
ABHD14B RHOH NUDT17 NAPSB EBF1 RGS13 MBD4 DTX1 RPL32P29 STAMBPL1 FOXP1 CLECL1 HDIP1 SHLD1 EHD3 RCSD1 RPL7P51 CSK COMMD10 PMS2P1 VOPP1 BCAS4 CLEC17A CTC-281F24.3 PLEKHA2
GRAP SNRNP25 GPATCH11 PKN3 TMEM243 P2RX5 STPG3 BACH2 MIF4GD NFKBID SYVN1 AP1S3 RP11-466C23.5 PPP6R1 SEPTIN6 MAP3K8 TAS1R1 ACADM FBXO10 NGLY1 TSPAN33 NINJ2 SIT1 RP11-876N24.1 TCL1A
COCH IRAG2 CD79B MCOLN2 FBXO43 MEF2B CD72 GMDS BCL2L10 KLHL6 RPL9P33 PTPN2P1 HPDL RBM38 IGLC5 MAP4K2 EIF1B RASGRP3 ARHGAP19 ITPRIPL1 CNPPD1 NAPSA ZNF215 AMFR BLNK

Down-regulated or lower (250):
LAPTM4B, IGSF3, STAP2, KAZN, PBX1, CDC42BPB, TSPAN9, PDE9A, PLCH2, DLG3, BAIAP2, CDKN1A, MICALL2, DOCK1, GJB5, C1orf210, PLEK2, TEAD3, RXRA, RIC8B, ZNF385A, PLXNB1, ANK3, KREMEN1, ARHGEF16,
LAMB3, SEMA3F, CTNND1, PLEKHA5, SFN, SHROOM3, PKP3, CEP170B, LY6E, YES1, TTC23, LSR, EPCAM, GPC1, ARHGEF28, LTBR, ZNF112, PKP1, ZNF205, AJUBA, MOV10, CDH1, FHIP1A, LGALS3BP, IGSF9,
GJB3, KIAA1671, IFITM3, PVR, DUSP16, PTPN3, AFAP1, SPINT2, DENND2B, SOX4, KRT15, GALNT11, LIAT1, LRATD2, TRIP6, S1PR5, PLXNB2, GRHL2, NHSL1, CAPN2, CD276, ZNF629, HCAR2, CMTM4, PLXNA1,
AC007325.2, TNFRSF1A, EPHB2, LRIG3, SDC1, FRMD4A, PTPRS, THAP10, SEMA4C, RCN1, AUTS2, ADGRA3, AGAP3, KRT8, DSG2, ITGA3, DNAL4, GPR87, GTF2IRD1, PARD3, SHROOM2, FERMT1, VANGL2, PERP, MTUS1,
PPP1R26, RIPK4, FNDC3B, NXN, AXL, TOM1L1, BAIAP2L1, TANC1, NCKAP1, DLG5, KRT19, MMP14, LAD1, S100A11, CTTN, RAB25, ITGB4, TUFT1, SUSD4, AVPI1, TYMP, PHLDA3, MICAL2, USP18, MAL2,
FXYD3, FUT1, SACK1B, DSP, C11orf52, CEACAM19, PRSS8, COL27A1, CLDN1, CNOT12, SPINT1, PTTG1IP, ERBB2, SRC, PTPRK, AGAP1, PLS3, MAPKBP1, CRY1, TMEM132A, KDF1, IRF6, IQCE, OTUD7B, BTBD3,
GIPC1, IRX3, RNF207, PRRG2, GBP1P1, ALDH2, TPBG, IKZF4, ANXA8L1, KRT5, EDARADD, KIF1B, PKP4, SH3RF2, OVOL2, ULK1, CDC42EP4, JUP, GNA11, SACK1H, LGALS9, NECTIN1, CRB3, TMC4, GNG12,
AGRN, APOL6, HCAR3, SH2D4A, TCF7L2, CLDN4, PLEKHG3, SSBP3, CTTNBP2NL, DNMT3A, PGLYRP4, PTGFRN, JAG2, MDK, PATJ, KIF13A, TRIM29, MPP3, HOOK1, SCARB2, EGFR, FSCN1, NTF4, ANKRD22, LIPM,
NIBAN2, APP, FOSL2, FTLP14, LAMA5, GARIN5A, CYB561, ZNF618, PTPRF, CTNNA1, OAS3, NECTIN2, RAB3D, CD9, SDC4, LPIN3, LAMP3, ESRP1, ITGB6, LMNA, LARP6, ADGRG1, CGB7, RBFOX2, PGLYRP3,
ANXA4, PRR5-ARHGAP8, DYNLT1, SH3BP4, HSPA1B, GNA15, RP11-691N7.6, F11R, ATP2C1, KRT18, SPR, CYFIP1, ISYNA1, CCND1, PTK7, TNFAIP2, ATP1B1, CDK18, CXADR, DDR1, NTN1, ANXA8, VEGFA, NHSL3, RARG
